Organism: Homo sapiens
Source: Harmonizome dataset LINCS L1000 CMAP Signatures of Differentially Expressed Genes for Small Molecules
Set type: small molecule perturbation
Association: gene-small molecule associations by differential expression of gene following small molecule perturbation
Measurement: gene expression by L1000 assay

Increased expression (103):
1060P11.3, ABAT, ADCY9, ADD3, ALDH3A2, ALDOC, ANXA2, ARHGAP29, ARMCX2, ATP6V1D, ATP6V1E1, BAX, BEX3, C2CD2, CCL8, CDKN1A, CDS2, CEACAM1, CEACAM6, CFB, CHI3L1, CLDN3, CLU, CRABP2, CREG1,
CST1, CXADR, CYB5R1, DDX60, DIPK1A, DLK1, DNAJB9, DRC9, EPHX1, FAM171A1, FGFR3, FMO2, GADD45B, GNAI1, GPC4, HBB, HERC5, HERC6, HLA-C, HSPA1A, IFI27, IFI44, IFI44L, IFI6, IFIH1,
IFIT1, IFIT3, IFITM1, IFITM3, IRF7, ISG15, KCTD5, L1CAM, LGALS1, LGALS3BP, LGMN, LRP4, MAPKAPK2, MLF1, MVP, MX1, MXI1, MXRA7, NEU1, NIBAN1, NOSIP, NQO2, NSFL1C, NUPR1, OASL,
PAPSS2, PEG10, PHYH, PLA2G15, PLIN2, POLB, POLR2L, PRSS2, PTGER4, PTN, RGS10, RGS2, RPS6KA2, RRAS2, RRP8, RSAD2, SDC3, SERPINI1, SLC9A6, SNN, TCEAL9, TSPAN6, TUBB2A, TUFT1, USP18,
VAV3, VWA5A, XBP1

Decreased expression (74):
TMPO, UBE2J1, IGHM, CDC42, UBE2E1, BCL2, MFAP5, PLK1, IGFBP1, TBL1X, GPX2, IRAK1, MS4A1, DHRS7, EVI2B, P4HTM, DICER1, GRB14, STAP1, BIRC3, HOXA10, IRS2, CSK, MYC, STXBP2,
MYB, WIPF1, PIP, COL5A2, CCL20, CSGALNACT1, TIMM9, EMP3, PPP2R5E, HHEX, PTPN6, CSTA, EIF5, KYNU, POU2AF1, EDEM1, LMO2, TCIM, ARID1A, GAS2, EVL, SEH1L, CHMP4A, SLC7A1, ELF1,
ZBTB38, EIF5A, ZMIZ1, ANP32A, ATF5, PTPRC, PNN, C6orf62, RDH11, COL1A1, HNRNPH1, TNIP1, RRM2, TLCD3A, RPL37A, SOD2, JADE2, WTAP, NBN, COL4A6, STAT6, ANP32B, TAGLN, ST6GAL1

Gene set: BRD-A19037878_trichostatin A_WSUDLCL2_6.0_h_10.0_um
